Set: Bmpr1a Hairbulb Knockout GSE61505
Species: Mus musculus
Database: Enrichr library RNA-Seq Disease Gene and Drug Signatures from GEO
Study: GSE61505
Set type: genes differentially expressed between conditions of a GEO RNA-seq study
Resource: http://www.ncbi.nlm.nih.gov/geo/

Up-regulated or higher (498):
Abca1, Ablim1, Abr, AC149090, Acly, Acp3, Actb, Actg1, Actn1, Actn4, Adam10, Adamts1, Adcy7, Adgrg1, Afdn, Agap3, Agrn, Ahnak, Ahnak2, Ajuba, Alcam, Amotl1, Anxa2, Anxa5, Aplp2,
Apoe, App, Arf3, Arg2, Arl15, Arl4c, Arpc1b, Arrdc3, Atf3, Atox1, Atp1a1, Atp1b3, Atp2a2, Atrx, Axl, B2m, Bach2, BC005537, Bcam, Bcl11a, Bgn, Bmp2, Bmp7, Bmpr2, Bnc1,
Btg2, C1qa, C1qb, C1qc, C3, C4b, Cab39, Calml3, Calr, Calu, Canx, Cap1, Capg, Capn1, Capns1, Caprin1, Ca12, Casz1, Cav1, Ccl8, Ccn1, Ccnd1, Ccnd2, Ccni, Cd24a,
Cd44, Cd74, Cd9, Cdc42, Cdc42se1, Cdh3, Cebpa, Celsr2, Chd3, Chd4, Chd9, Cic, Ckmt1, Cldn1, Clec10a, Clic4, Cltc, Cnot1, Cnot6l, Cntfr, Col14a1, Col17a1, Col18a1, Col1a1, Col1a2,
Col3a1, Col4a1, Col4a2, Col5a1, Col5a2, Col6a1, Col6a2, Col6a3, Copa, Cpt1a, Csf1r, Csnk1a1, Csnk1e, Cst3, Ctdsp2, Ctnna1, Ctnnb1, Ctnnd1, Ctsa, Ctsb, Ctsd, Ctsl, Cux1, Cxadr, Cxcl12,
Cxcl14, Cyfip2, Nopchap1, Dab2ip, Dag1, Dcn, Ddb1, Ddit4, Ddr1, Ddx17, Ddx5, Ddx6, Dgkz, Dhx9, Dmd, Dnaja1, Dpt, Dsc3, Dsg1a, Dsg3, Dsp, Dst, Dusp1, Dusp6, Dync1h1,
Ece1, Edar, Eef2, Efnb1, Egfr, Egr1, Eif4g2, Emp1, Epha1, Ephb4, Erbin, Ets2, F13a1, Farp1, Fasn, Fat1, Fbln1, Fbn1, Fgfr1, Fgfr2, Fgfr3, Fkbp9, Flna, Flnb, Flrt3,
Fn1, Fos, Fosb, Fosl2, Frem1, Frmd4a, Frmd6, Fstl1, Fth1, Ftl1, Furin, Fxyd3, Fzd1, Fzd10, Ganab, Gas6, Gja1, Gjb2, Glg1, Gli1, Glul, Atp6-ps, Gm13456, Gm15459, Gm21092,
Gm29216, Gm8797, Gnai2, Gnas, Gnb1, Gnb2, Golga7b, Gpc1, Gpx3, Grn, Gsn, Gtf2i, H2-Aa, H2-D1, H2-K1, H3f3a, H3f3b, Has3, Hbb-bs, Hif1a, Hmga1, Hmgcs2, Hmgn2, Hnrnpa2b1, Hnrnpa3,
Hnrnpf, Hnrnph1, Hnrnpk, Hnrnpl, Hnrnpu, Hnrnpul2, Hr, Hsp90b1, Hspa5, Hspa8, Hspg2, Htra1, Huwe1, Idh1, Iffo2, Igfbp4, Igsf9, Iqgap1, Irx2, Irx4, Itgb1, Itgb4, Itgb5, Itm2c, Itpr3,
Jag2, Jak1, Jun, Jup, Kdm5c, Klf13, Klf6, Krt1, Krt10, Krt14, Krt15, Krt17, Krt5, Krt6a, Krt75, Krt77, Krt79, Lama3, Lama5, Lamb1, Lamc1, Lamc2, Lamp1, Laptm4a, Lars2,
Lasp1, Lbh, Ldb1, Lgals7, Lgmn, Lgr4, Lgr5, Lgr6, Lhx2, Litaf, Lmna, Lmo4, Lrig1, Lrp1, Lrp4, Ltbp3, Ltbp4, Ly6e, Lypd3, Lyz2, Maged1, Map4k4, Marcks, Marcksl1, Matr3,
Mbnl1, Mbtps1, Mcl1, Mef2a, Mfge8, Mlec, Mmp14, Morf4l1, Morf4l2, Mprip, Mrc1, Msn, mt-Co3, mt-Nd2, mt-Nd4, Mta2, Mtss1, Mtus1, Mxd4, Myh9, Myl12a, Myl6, Ncor2, Nedd4, Neo1,
Net1, Nfat5, Nfib, Nfix, Nid1, Nisch, Noct, Nono, Notch1, Nr3c1, Nr4a1, Nrp2, Numa1, Ogt, P4hb, Pabpc1, Pcbp2, Pdgfa, Pdia3, Pdzd2, Pdzrn3, Perp, Picalm, Pik3r1, Pik3r2,
Pkm, Pkp1, Plcg1, Plec, Pltp, Plxna1, Plxnb1, Pof1b, Polr2a, Postn, Ppp1cb, Prkar1a, Prpf8, Prps2, Prrc2a, Prrc2b, Prrc2c, Psap, Ptbp1, Ptch1, Ptch2, Ptk7, Ptms, Ptn, Ptpn14,
Ptprf, Ptprs, Pxdn, Rab11fip4, Rab3gap1, Rai14, Rarg, Rasgef1b, Rbbp4, Rbm39, Reep5, Retnla, Rhoa, Rhob, Ripk4, Rnase4, Rpl3, Rps3a1, Rtn4, Rxra, S100a11, S100a6, Sbsn, Scarb2, Scd1,
Scd2, Scube1, Sdc1, Sdc3, Sdc4, Sdcbp, Selenop, Sema5a, Serinc1, Serinc5, Serpinh1, Sf3b1, Sfpq, Sgk1, Sgpp1, Sh3pxd2a, Shh, Slc12a4, Slc38a2, Slc38a6, Slc39a6, Slc39a8, Slc40a1, Slc7a1, Slco3a1,
Smad5, Smarcd2, Smo, Smoc2, Smtn, Son, Sox13, Sox4, Sparc, Sptan1, Sptbn1, Sptbn2, Srebf1, Srebf2, Srrm2, Stat3, Stmn1, Stt3b, Syne2, Tacc2, Tax1bp1, Tceal9, Tcf12, Tenm2, Tenm4,
Tet3, Tgfbi, Tgfbr2, Thbs1, Tiam1, Timp2, Timp3, Tln1, Tm4sf1, Tmbim6, Tmsb10, Tmsb4x, Tns4, Tnxb, Tpm1, Tpm4, Tpt1, Tpt1-ps3, Trim28, Trim29, Trio, Trip12, Trp63, Tsc22d1, Ttc3,
Tubb5, Tulp4, Txnip, Uba1, Ubb, Ubc, Ubr4, Ucp2, Vangl2, Vcp-rs, Vdr, Vgll4, Vim, Wif1, Wipi1, Wnk1, Wnt5a, Xdh, Yap1, Ywhae, Ywhaz, Zfp36, Zfp36l2

Down-regulated or lower (499):
Abce1, Acat1, Acot7, Acot9, Acsm3, Adgrl2, Adh6b, Akr1b1, Alox12, Alox8, Ammecr1, Anapc5, Anp32b, Anp32e, Aqp3, Arf1, Arhgap29, Ass1, Atad3a, Atl2, Atp13a4, Atp5f1b, Atp5f1d, Atp5f1e, Atpaf1,
Bambi, Banf1, Baz1a, Bicdl2, Bop1, Bpifc, Bspry, Btaf1, Btf3, Btg3, C1qbp, Calhm4, Cct2, Cct3, Cdh6, Cdkn1a, Cfl1, Chchd2, Ciapin1, Cited4, Cldn4, Cldn8, Cnbp, Cnn3, Cox5a,
Cox5b, Cox6a1, Cox7a2, Cox8a, Cpm, Crlf3, Crnn, Cryba4, Crym, Csgalnact1, Ctps1, Cybrd1, Cyc1, Daam1, Dach1, Dapl1, Dbi, Dcaf4, Dclk3, Dctpp1, Ddx1, Ddx21, Ddx39a, Ddx3y, Denr,
Dkc1, Dlx3, Dlx4, Dok4, Dsc1, Dsg4, Dynlt1b, E2f2, Ebna1bp2, Eef1a1, Eef1b2, Eef1d, Eef1g, Efnb2, Eif1ax, Eif2b4, Eif2b5, Eif2s1, Eif2s2, Eif2s3y, Eif3b, Eif3d, Eif3g, Eif3h, Eif3i,
Eif3j2, Eif4a-ps4, Eif5a, Epb41l1, Eprs1, Erdr1x, Erh, Fabp5, Fbl, Fbp1, Ftsj3, G6pdx, Gapdh, Gars1, Gcat, Gjb3, Glo1, Gltp, Rpl15-ps6, Gm10076, Gm10123, Erhrt-ps, Gm10163, Kpna2rt, Gm10275,
Gm10288, Uba52rt, Gm12191, Gm12918, Gm13237, Gm15427, Gm15500, Gm15501, Rpl35rt, GM20390, Capza1-ps1, Gm4149, Gm4332, Gm4366, Ahcyl, Rps7-ps3, Gm6863, Gm7536, Gm7666, Gm8116, Rps27a-ps3, Gm8730, Gm9385, Gm9625, Gm9794,
Rnps1-ps, Gm9843, Gnl3, Gpr37, Grhl1, Gspt1, Gsr, Gsto1, H2aj, H2ax, H2az1, Hephl1, Hes1, Hes6, Hint1, Hmga1b, Hmgb2, Hmgb3, Hmgcs1, Hmgn1, Hmgn5, Hnrnpdl, Hoxb2, Hoxc13, Hprt1,
Hspa1a, Hspa1b, Hspa9, Hspd1, Hspe1, Hunk, Id1, Id2, Id3, Ide, Impdh2, Itm2b, Jag1, Kcnh1, Kctd6, Kif26a, Kmt5a, Krt2, Krt25, Krt27, Krt28, Krt31, Krt33a, Krt33b, Krt35,
Krt36, Krt71, Krt73, Krt81, Krt82, Krt83, Krt86, Krt87, Krtap11-1, Krtap7-1, Krtap8-1, Lad1, Lamp2, Lancl1, Lap3, Ldha, Lef1, Lgalsl, Lmo7, Lpar6, Lratd2, Lrrc59, Lsm4, Lyar, M6pr,
Maf, Mcub, Metap2, Metrnl, Mgst1, Mgst3, Mki67, Mrpl12, Mrpl3, Mrps26, Msx1, Msx2, mt-Atp6, mt-Co1, mt-Co2, mt-Nd1, mt-Nd5, mt-Nd6, Mt4, Myc, Mycl, Myh14, Myo5a, Naa10, Naca,
Nars1, Ncoa4, Ndufa10, Ndufa12, Nectin4, Nherf1, Nhp2, Nkd2, Nme1, Nme2, Noc2l, Nol7, Nolc1, Nop10, Nop16, Nop56, Nop58, Npm1, Npm3, Ca2, Nsun2, Nucleolin, Nudt13, Odc1, Ovol1,
Oxct1, Pa2g4, Pabpc4, Pank3, Pcdh7, Pdap1, Pdcd4, Pes1, Phb1, Phb2, Phc1, Phlda3, Plxna2, Pno1, Polr1d, Ppa1, Ppia, Ppp1ca, Ppp1r14b, Ppt2, Prnp, Prr5l, Prr9, Psat1, Psma7,
Psmb3, Psmb4, Psmc5, Psmd7, Ptger4, Ptma, Ptpa, Pxylp1, Rab11fip2, Rab25, Rack1, Ran, Ranbp1, Rars1, Rb1, Rbm3, Rbp1, Rcc1, Rexo2, Rnaset2a, Rnaset2b, Rnf149, Rnf34, Rpl10-ps3, Rpl10a-ps1,
Rpl11, Rpl13, Rpl13a, Rpl14, Rpl14-ps1, Rpl15-ps3, Rpl17, Rpl18, Rpl18a, Rpl19, Rpl21, Rpl22, Rpl23a-ps3, Rpl23a, Rpl24, Rpl26, Rpl27-ps3, Rpl27a, Rpl28-ps1, Rpl29, Rpl3-ps1, Rpl31, Rpl31-ps8, Rpl32, Rpl34, Rpl34-ps1,
Rpl35, Rpl35a, Rpl36, Rpl36al, Rpl37, Rpl37rt, Rpl38, Rpl39-ps1, Rpl4, Rpl41, Rpl6, Rpl7, Rpl7a, Rpl8, Rpl9, Rplp0, Rplp1, Rplp2, Rps10, Rps11, Rps12, Rps12-ps3, Rps13, Rps15, Rps15a,
Rps16-ps2, Rps17, Rps18, Rps19, Rps2, Rps2-ps10, Rps20, Rps21, Rps23, Rps23-ps1, Rps24, Rps25, Rps26, Rps27a, Rps27l, Rps28, Rps3, Rps3a2, Rps3a3, Rps5, Rps6, Rps6-ps4, Rps8, Rpsa, Rpsa-ps10,
Rsl1d1, S100a16, S100a3, Sack1c, Sars1, Sat1, Scube2, Sec11c, Selenbp1, Selenbp2, Serbp1, Serpinb5, Serpinb8, Sfn, Sh2d4a, Skp1, Slc16a6, Slc25a3, Slc25a37, Slc25a5, Slc27a6, Slc30a1, Slc31a1, Slc39a10, Slc44a1,
Smyd2, Snrpd2, Snrpd3, Snrpf, Snrpg, Snu13, Snx3, Sod2, Sox21, Sp6, Spint1, Sqle, St14, St8sia6, Stk17b, Stra6, Strap, Sulf2, Tacstd2, Taf13, Tagln2, Tagln3, Tchh, Tcp1, Tfap2b,
Tfrc, Tgm3, Them4, Them5, Thumpd1, Timm13, Timm23, Timm8a1, Tkt, Tlcd3a, Tma7, Tob1, Tomm20, Tomm22, Tomm40, Tomm5, Tomm70a, Tpm3-rs7, Trmt6, Trps1, Tsr1, Ttyh2, Tuba1a, Tuba1b, Tuba4a,
Tubb2a, Txn1, Tyms, Uba52, Uck2, Unc5b, Uqcr10, Uqcrq, Usp16, Uty, Vav3, Wdr43, Wdr47, Wls, Xpot, Ybx1, Ybx3, Zdhhc13, Zdhhc21, Zdhhc5, Zfp185, Zfp618, Zfp750
